# TWIST1 (DataSet_03_283)

Organism: Homo sapiens
Source: KnockTF
Method: differential expression after knockdown or knockout of a transcription factor or cofactor; direction is not given

Most changed genes, in the source's order (500):
HMOX1, SKA3, PBK, KIF14, SHCBP1, GDF15, OIP5, CDCA2, NDC80, SKA1, PLK4, TOP2A, MIR1305, PLK1, TXNIP, NTAN1, SPAG5, CDKN3, HJURP, CEP55, GINS1, CDK1, CDC6, TYMS, CENPK,
EXO1, MAD2L1, DEPDC1, ARHGAP11A, ARHGAP11B, CKAP2L, FBXO5, DIAPH3, MND1, CDCA8, CENPI, BUB1, TTK, KIF20A, MCM10, KIF15, KIF2C, TRIP13, DTL, CCNB1, CCKAR, NUSAP1, MIR612, DEPDC1B, KNTC1,
RPL22L1, SMC4, DBP, DSCC1, MELK, C18orf54, CCNE2, RAD51AP1, CCNB2, KRTAP4-12, NEIL3, CCNA2, KIF20B, DONSON, LOC100287834, SMC2, MKI67, KCTD20, KIF11, GINS2, PRR11, HMMR, NEK2, ARL6IP1, CENPN,
KIF23, PTTG1, CDCA7, FBXO32, DNA2, EZH2, DBF4, STIL, BRIP1, MCM6, GBP3, USP1, CHML, GPSM2, WDR76, CBR3, CCL2, FIGNL1, EGR1, MIR891A, RTKN2, TCP11L2, MIR573, GDE1, SKA2,
SUV39H2, BIRC5, AURKA, CHEK1, CDC25C, IQGAP3, LMNB1, TMEM97, MCM8, RPAP3, RRM2, PRC1, SCARNA4, MIR3167, SLFN11, SPATA18, AURKB, HPRT1, BMP4, CDC20, PGAP1, CENPW, MBOAT1, RAD54L, SASS6,
GAS2L3, TMPO, ZNF610, PLXDC2, SPCS3, CKAP2, BARD1, ZBTB2, RBL1, OXCT1, RRM1, NASP, MYOCD, IL17RD, PSMC3IP, NUP88, SATB1, MIR3122, WDHD1, TMSB15A, KLHL24, MCM7, ESCO2, FAABTP, MCM5,
PCNA, KRTAP4-8, KIF4A, R3HDM1, CPAP, CKS1B, PSIP1, NUDT11, ISLR2, MNS1, ECT2, ASF1B, SCML1, CENPL, DDX21, RAD51, KIFC1, CTSC, LBR, UBE2T, GTPBP4, DDAH1, RIBC2, NCEH1, DTYMK,
SYNGR2, AMZ2P1, QPRT, MCM3, VEPH1, CCDC18, SOX4, KIF4B, TRIM59, CCDC138, GLYATL2, KIF24, LY96, NOP16, RFWD3, CCDC15, RASA4, GALC, PGM2L1, ZNF107, ETV1, CALCOCO1, CLU, MIR505, STOM,
DCLRE1C, INSIG1, CCDC150, REEP3, CENPA, NFE2L3, C5orf34, PPA1, YPEL3, LDLR, ZNF732, DPP3, MAK16, CSRP2, HMGB2, DHRS3, CENPP, CLSPN, SRI, MASTL, TIPIN, MCOLN3, CCNJ, RBBP8, WBP11,
FOXM1, GINS4, CTSD, CENPO, CKS2, TMTC3, ARSA, CDCA3, SCARNA12, POLR3G, MMP1, RMND5A, PPIP5K2, LYNX1, PHF6, PPAT, TPP1, ZNF93, RNASET2, SSRP1, UBA7, LRRCC1, BIRC3, NFIB, FURIN,
KIF18B, RWDD4, TMEM183BP, KIF18A, VRK1, LOC729603, ANGPTL2, G2E3, HSDL2, LRRN1, F2RL2, CBX5, LMNB2, KIF22, CD274, TMC7, LUM, LIN9, ARL4C, MXRA5, HEXA, CEP78, GSTM4, CDC7, GTSE1,
NUP107, XPO4, FRMD5, PTGES, GPNMB, SCD, RGL2, CTSF, NUP35, FNDC1, MIR31, EXOSC8, PCDH18, CASP8AP2, STYX, HCP5, CHST14, SPA17, PRDX5, VWA1, FEN1, IRS2, KDM4D, EIF5A2, CEP152,
ZNF22-AS1, BLMH, FBLN5, TINAGL1, TBX21, KITLG, ORAI3, ZNF121, MAGT1, DCLRE1B, VCAM1, EIF4A3, VGLL3, BAG2, GALNT5, PLSCR4, ANGPTL4, COPS4, BUB1B, MEF2C, PPDPF, RAD18, CSE1L, MIR604, GXYLT1,
MMP19, CENPQ, ANKRD29, CEP135, EXOSC2, NVL, NYNRIN, SPOPL, FBXO4, MT1G, SUSD1, LRRN3, LYAR, BIRC2, DYRK1B, POU2F2, MEIS2, SUV39H1, MIR708, CD68, AGPS, CDC14A, TBCCD1, OTUD4, MMP14,
MIR548I2, GEN1, DCAKD, SNN, IL21R, SNRNP25, PRPS1, NUP133, IFI44L, NLGN1, GAS5, TRANK1, PPARA, NXT2, BZW2, IGFBP5, PUS7, SCARNA9, LYRM7, CXCL5, AZIN1, CEP70, GABARAPL1, GTPBP8, HBP1,
MYBL1, BMAL2, WDR3, FGF5, MARK4, DDR1, PRPS2, E2F8, CALML4, WBP2, ZFP2, STEAP1, CDK8, HMGN2, LRP5, PTGDR, HNRNPL, PPIH, IMPDH2, CRIPAK, LRRC34, DNAI3, AASS, ADA, CHSY1,
STK38, SNRPD1, MRPL35, STMN1, HSPA14, FOXQ1, NPM3, LPGAT1, NOLC1, LOC730101, ATG9A, GUF1, LMCD1, PNPLA4, DMRTA1, PKP4, NOC3L, GRN, CDK14, MAMDC2, PLXNB1, SNAR-B1, NCF1C, SEPTIN11, DUSP6,
GET4, OSBPL6, MCM4, CDK2, CRY1, LASP1, AHCYL2, RRM2B, SUPT3H, MED17, USP45, EHD2, CALB2, HYLS1, MGC12916, HFE, RANBP6, GPR137, DPY19L1, FZD6, PDE7B, MIR196B, BTBD8, ZBTB7A, NOL11,
AIG1, DLAT, RTTN, TPRKB, USP13, KLC3, TRIM22, ELOVL5, MIR99B, ANKRD13A, DOK5, HNRNPA1, SNX30, HNRNPM, AMN1, ODC1, SYT14, NBN, CEP97, GAB1, GRAMD4, SLIT2, RSRC1, TGFB1I1, CACYBP,
CCDC88A, CNTNAP1, ZNF423, LNPEP, RPL39L, SCLT1, UNG, LOXL4, MTMR4, ZNF83, RASSF8, C8orf48, NRG1, LTBP1, MIR3939, C9orf85, RPP40, KDM6B, TMEM144, NAMPT, VASN, TSPYL2, NUP54, NEIL1, MIR548K
